# Hnrnpl Ko Fetal Liver GSE57875 1

Organism: Mus musculus
Source: Enrichr library RNAseq Automatic GEO Signatures Mouse
Set type: genes differentially expressed between conditions of a GEO RNA-seq study

Up-regulated or higher (250):
Hgh1, Gm10145, Rnf19b, Znhit2, Etv4, Dus1l, Ifi35, Taf10, C5ar2, Fam124a, Mpv17l2, Tnfsf4, Pgp, Nob1, Pop5, Trib3, Gnb1l, Alg3, Ptp4a3, Plekha7, Noc2l, Traf4, Oxnad1, Kif3c, Nsfl1c,
Ctu2, Slx9, Sulf2, Sva, Lrp8, Tsfm, Smyd5, 6330549D23Rik, Cda, Rbm42, Pdcd5, Nab2, Gadd45gip1, Poglut2, Med10, Abitram, Robo3, Akirin1, Wrap53, Dcxr, Fndc8, Gtse1, Slc52a2, Ikzf4, Trgc1,
Top1mt, Gab2, Gm13199, Or6k8, Lif, Adrm1, Got1l1, Eda2r, Alkbh3, Aaas, C2cd4a, Dhps, Slc25a33, Ppard, Plk3, Phlda3, B3gnt7, Trmt61a, Inka2, Eif3g, Yrdc, Shcbp1l, Snai3, C330018D20Rik, Plpp2,
Ahnak2, Ei24, Ccng1, Egr1, Eps8, Nosip, Rpl27, Usp50, Snrpn, Hr, Alg1, Nubp2, Prpsap1, Tulp2, Sbds, Gm9949, Aen, Ddit4, Matn1, Ddx56, Dynlt2a2, Psmb10, Sesn2, Me1, Gss,
Pidd1, Mrpl9, Cox10, Nid1, Surf6, Srm, 2310061I04Rik, Aldoa, Psmd4, Zfp593, Gask1b, Mettl22, Slc19a2, Dda1, Mtrr, Etv5, Ahcyl, Zfp750, Cyc1, Tmem147, Slc25a4, Ehd3, Card6, Plxna3, Got1, Pkd1l3,
Tbp, Nudt1, Mrps26, Syt11, Prrg4, Ercc5, Cish, Cd80, P2rx6, Dus4l, Gm17083, Sys1, Qrsl1, Gna15, Gtf2h4, Sec14l5, Rrp9, Loxl2, Ddit4l, Pdlim5, Eral1, Pdzd11, Pgam5, Dus3l, Erfe,
Pmm2, Jmjd6, Lrrc51, Chid1, Lias, Dnph1, Phykpl, Dohh, Ddx49, Hccs, Fdx2, Tomm40, Rnf126, Faap24, Srprb, Osbpl3, Mri1, Zcchc10, Eif6, Ydjc, Drg2, Dffb, Gmeb2, Nup42, Coq5,
Pak6, Cpt1c, Zfp235, Sdc1, Plk2, Trp53inp1, Ccdc116, Ppp5c, Timm13, Trim7, Igsf9b, Arfip2, Mdm2, Mab21l3, Psrc1, Bax, Get3, Ciapin1, Jagn1, Gm11839, Pmm1, Tchp, Slc2a1, Sec13, Tnfrsf10b,
Hnrnpll, Mrpl12, Casp14, Wdr74, Dglucy, Zfp365, Ddias, Epha2, Noc4l, Cdc34, Pin1, Cdkn1a, Zmat3, Smim20, Eme2, Nhsl3, Cpne1, Trpv2, Zfp385a, Chrm4, Ccdc137, Cep170b, Mrps34, Mrm3, Zbtb40,
Exosc1, Gm14429, Fat1, Iscu, Junb, Pierce1, Tbl3, Nle1, Slc7a3, Letm1, Mrpl17, Ino80e, Kcp, Timm10, Gfer, Ctrl, Slc3a2, Mia, Echdc2, Fas, Hmgcll1, Ifrd1, Dph2, Adprs

Down-regulated or lower (250):
Gcnt2, Zfp704, Calcrl, Stmn1, Arrdc4, Angpt1, Pex6, Mmd, Cntln, 2810408A11Rik, Eid1, Ctla2a, Gm3383, Rnf125, Sh3pxd2b, Ttyh3, Atp8a1, Kbtbd11, Il12a, Camk2d, Spg7, Plcg1, Ptbp2, Tspan13, Ralgps2,
Ctdsp2, Gtf2ird2, Ube2r2, Hoxa7, Phf21a, Wdr90, Tspan8, Pnrc1, Cers4, Slc12a6, Nxpe3, Cib2, Dcaf8, Pcmtd1, Prss50, Inpp5d, Nipsnap2, Fam171a2, Iqgap2, Pdcd4, Antxr2, Gstm5, Meis1, Nusap1, Tspan15,
Aqp1, Gimap6, GM20425, Runx1, Atp2b1, Snx30, Sft2d3, Kansl1l, Sh3pxd2a, Rfc2, Cd244a, Armcx3, Lonp2, BC021767, Rcn1, H2az2, Ccdc158, Itpr3, Flt3, Aldh3a2, Otud1, Ulk2, Tns1, Adgrg5, Susd1,
Foxo4, Kdm3a, Stradb, Mpl, Akt3, Rsph3b, Maml3, Aldh6a1, Ppp6r3, Septin4, Cep85l, Akap13, Ccl4, Rhd, Ccnb2, Kctd14, Sstr2, Tnfsf10, Osbpl8, Hmga2, Txnip, Klhl24, Bace1, Arhgap18, Bahcc1,
Crebrf, Cd34, Pkd1, Ifi203, Dennd4a, Hbp1, Armcx6, Ccni, Insr, Erbin, Cd86, Srgap3, Pear1, Pnpla7, Mzb1, Mmrn1, Kif15, Mblac2, Man1a, Emcn, Lhfpl2, Itga9, Agl, Fgd5, St8sia1,
Cd93, Tmem131l, H2-T10, Baz2b, Gpc4, Snn, Hlf, Camk1d, Tbc1d16, Rab43, Adgra2, Rbl2, Srd5a1, Satb1, RP24-560O24.2, Plekhn1, Rbm43, Pdk1, Cep68, Ssh1, Ikzf2, Rnf103, Tspyl1, Adck2, Tmco6,
Cd27, Abca9, Iars2, Zbtb5, Uevld, Sesn1, Slc18a1, Slc22a4, Prex1, Rbbp9, Cnrip1, Zfp945, Trim2, Arhgef40, Sox4, Zranb3, Psd3, Abcb10, Tsc22d1, Mcoln3, Acadsb, Rbp1, Ptprs, Dop1b, Adgrl4,
Tfcp2, RP24-545I11.1, Fggy, Hnrnpl, Zyg11b, B3glct, Pik3r1, Slc38a6, Pkdrej, Ptger1, Zfp395, Mbnl2, Prkd3, Dguok, Cnot6l, Atl3, Phf14, Ralgps1, Phf20, Gpr137b, Cyria, Fahd1, Poglut3, Aqp9, Fuca2,
Arhgap32, H2ax, Gm3696, Adam11, Ctnnd2, Gpc2, Mis18bp1, Smad3, Rgl1, Sh3bgrl, C1qc, Tet1, Scarb2, Efcc1, Cnp, Rnasel, Stard10, Gtf2i, Elf1, Smad5, Bach1, Pde4b, Wfdc17, Pbx1, Rnf167,
Btrc, Pink1, Zeb2, Ncoa7, Sirt1, Wdr97, Nhsl1, Pip5k1b, Pdgfrb, Cep128, Gprc5b, Eif2ak4, Sclt1, Fscn1, Btbd2, Mylk3, Zfp608, Rbpms, Gm20605, Gimap8, Micu2, Marcks, Arfgap3, Tlr12, Pfkl

Study: GSE57875
